# BRD-K92428232_GSK-461364_A375_24_h_0.04_um

Organism: Homo sapiens
Source: Harmonizome dataset LINCS L1000 CMAP Signatures of Differentially Expressed Genes for Small Molecules
Set type: small molecule perturbation
Association: gene-small molecule associations by differential expression of gene following small molecule perturbation
Measurement: gene expression by L1000 assay

Increased expression (81):
1060P11.3, ABHD2, ACTN1, AGTR1, AKAP8L, ANKRD27, ANPEP, ASS1, ATF3, AZU1, CCN1, CCND2, CDKN1A, CFB, CLC, COCH, CSRP2, CTSW, CXCL2, CXCL8, DHRS2, EGR1, EGR2, ELANE, ELF1,
FOS, GADD45A, GALNT3, GLUL, H2AC6, H2BC12, H2BC12L, H2BC4, H2BC5, H2BC6, H2BC7, H2BC8, H2BC9, HBEGF, HNMT, HOMER1, HSPB8, ID1, IL1RN, KCTD5, KLHDC10, LCN2, LRRC59, LRRFIP1, LTF,
MEIS2, MMP7, MMP9, MSRA, MT1E, MT1F, MT1G, MT1H, MT1HL1, MT1X, NFE2L2, NOP16, NR4A3, OLFM4, PARP8, PRSS2, RARRES1, RBM25, REG1A, SDC2, SLC39A14, SPINK1, SPON1, STAT1, STK38L,
TARP, TCL1A, TPM1, VDAC1, ZEB2, ZMAT3

Decreased expression (68):
- ADH1B (alcohol dehydrogenase 1B (class I), beta polypeptide)
- AKR1C3 (aldo-keto reductase family 1 member C3)
- ALDOC (aldolase, fructose-bisphosphate C)
- ANK3 (ankyrin 3)
- ATP1B1 (ATPase Na+/K+ transporting subunit beta 1)
- ATP6V0E1 (ATPase H+ transporting V0 subunit e1)
- ATP6V1D (ATPase H+ transporting V1 subunit D)
- BCL11A (BCL11 transcription factor A)
- BTBD3 (BTB domain containing 3)
- CADM1 (cell adhesion molecule 1)
- CALR (calreticulin)
- CAMK2N1 (calcium/calmodulin dependent protein kinase II inhibitor 1)
- CAPN3 (calpain 3)
- CCNE2 (cyclin E2)
- CCNF (cyclin F)
- CD59 (CD59 molecule (CD59 blood group))
- CDCA4 (cell division cycle associated 4)
- CDK1 (cyclin dependent kinase 1)
- CKAP4 (cytoskeleton associated protein 4)
- CLEC7A (C-type lectin domain containing 7A)
- COL6A1 (collagen type VI alpha 1 chain)
- EFNA1 (ephrin A1)
- ENO2 (enolase 2)
- F2RL1 (F2R like trypsin receptor 1)
- FN1 (fibronectin 1)
- GINS1 (GINS complex subunit 1)
- HELLS (helicase, lymphoid specific)
- HLA-DPA1 (major histocompatibility complex, class II, DP alpha 1)
- HLA-DRA (major histocompatibility complex, class II, DR alpha)
- HSPA1A (heat shock protein family A (Hsp70) member 1A)
- IGF2BP2 (insulin like growth factor 2 mRNA binding protein 2)
- KCNJ2 (potassium inwardly rectifying channel subfamily J member 2)
- MAP1B (microtubule associated protein 1B)
- MBP (myelin basic protein)
- METRN (meteorin, glial cell differentiation regulator)
- NAV2 (neuron navigator 2)
- NISCH (nischarin)
- NLRP2 (NLR family pyrin domain containing 2)
- NUSAP1 (nucleolar and spindle associated protein 1)
- NVL (nuclear VCP like)
- OPHN1 (oligophrenin 1)
- P4HA2 (prolyl 4-hydroxylase subunit alpha 2)
- PACSIN3 (protein kinase C and casein kinase substrate in neurons 3)
- PLIN2 (perilipin 2)
- PRKDC (protein kinase, DNA-activated, catalytic subunit)
- PSPH (phosphoserine phosphatase)
- RPL27A (ribosomal protein L27a)
- RPL37A (ribosomal protein L37a)
- RPL38 (ribosomal protein L38)
- RPS11 (ribosomal protein S11)
- RRM2 (ribonucleotide reductase regulatory subunit M2)
- SCGB1D2 (secretoglobin family 1D member 2)
- SCGB2A2 (secretoglobin family 2A member 2)
- SELENOP (selenoprotein P)
- SPINK2 (serine peptidase inhibitor Kazal type 2)
- STATH (statherin)
- SVIL (supervillin)
- TFAP2C (transcription factor AP-2 gamma)
- TOP2A (DNA topoisomerase II alpha)
- TUBB2A (tubulin beta 2A class IIa)
- UBE2A (ubiquitin conjugating enzyme E2 A)
- UBE2C (ubiquitin conjugating enzyme E2 C)
- UGP2 (UDP-glucose pyrophosphorylase 2)
- WEE1 (WEE1 G2 checkpoint kinase)
- WNT5A (Wnt family member 5A)
- ZBTB18 (zinc finger and BTB domain containing 18)
- ZNF589 (zinc finger protein 589)
- ZSCAN18 (zinc finger and SCAN domain containing 18)
